Set: NVP-BHG712_HepG2/C3A
Species: Homo sapiens
Database: Harmonizome dataset Tahoe Therapeutics Tahoe 100M Perturbation Atlas
Description: NVP-BHG712 perturbation in HepG2/C3A cell line (Tahoe Therapeutics)
Set type: drug perturbation
Association: gene-drug perturbation associations by differential expression of gene following drug perturbation
Measurement: gene expression by RNA-seq

Increased expression (100):
- IGF2 (insulin like growth factor 2)
- FN1 (fibronectin 1)
- AKAP12 (A-kinase anchoring protein 12)
- ERRFI1 (ERBB receptor feedback inhibitor 1)
- ITGA2 (integrin subunit alpha 2)
- PLCB1 (phospholipase C beta 1)
- SERPINA3 (serpin family A member 3)
- C3 (complement C3)
- ENO1 (enolase 1)
- APOB (apolipoprotein B)
- DCBLD2 (discoidin, CUB and LCCL domain containing 2)
- FAT1 (FAT atypical cadherin 1)
- TF (transferrin)
- DSPP (dentin sialophosphoprotein)
- PEG3 (paternally expressed 3)
- SLC38A2 (solute carrier family 38 member 2)
- NKD1 (NKD inhibitor of Wnt signaling pathway 1)
- SERPINE1 (serpin family E member 1)
- CCL20 (C-C motif chemokine ligand 20)
- SPTBN1 (spectrin beta, non-erythrocytic 1)
- TPM4 (tropomyosin 4)
- LOC112694756 (uncharaterized LOC112694756)
- SVIL (supervillin)
- GAPDH (glyceraldehyde-3-phosphate dehydrogenase)
- GPC3 (glypican 3)
- MYH9 (myosin heavy chain 9)
- ITGB1 (integrin subunit beta 1)
- PAWR (pro-apoptotic WT1 regulator)
- AHSG (alpha 2-HS glycoprotein)
- CTSB (cathepsin B)
- DLC1 (DLC1 Rho GTPase activating protein)
- SAMD4A (sterile alpha motif domain containing 4A)
- TMEM123 (transmembrane protein 123)
- FOXP1 (forkhead box P1)
- PDLIM5 (PDZ and LIM domain 5)
- GPC6 (glypican 6)
- IGFBP1 (insulin like growth factor binding protein 1)
- HIVEP2 (HIVEP zinc finger 2)
- TPT1 (tumor protein, translationally-controlled 1)
- BCL2L1 (BCL2 like 1)
- MAML2 (mastermind like transcriptional coactivator 2)
- HSPA5 (heat shock protein family A (Hsp70) member 5)
- FRMD5 (FERM domain containing 5)
- EHBP1 (EH domain binding protein 1)
- UBC (ubiquitin C)
- A2M (alpha-2-macroglobulin)
- SMAD3 (SMAD family member 3)
- TM4SF1 (transmembrane 4 L six family member 1)
- MCL1 (MCL1 apoptosis regulator, BCL2 family member)
- ABTB2 (ankyrin repeat and BTB domain containing 2)
- SPATS2L (spermatogenesis associated serine rich 2 like)
- ITGAV (integrin subunit alpha V)
- ARL5B (ARF like GTPase 5B)
- EXT1 (exostosin glycosyltransferase 1)
- EEF1A1 (eukaryotic translation elongation factor 1 alpha 1)
- ATXN1 (ataxin 1)
- PTTG1IP (PTTG1 interacting protein)
- MAP4K4 (mitogen-activated protein kinase kinase kinase kinase 4)
- EEF2 (eukaryotic translation elongation factor 2)
- LIMS1 (LIM zinc finger domain containing 1)
- DIP2B (DIP2 acetate--CoA ligase B (putative))
- ERO1A (endoplasmic reticulum oxidoreductase 1 alpha)
- ATP1B1 (ATPase Na+/K+ transporting subunit beta 1)
- ARHGAP9 (Rho GTPase activating protein 9)
- APLP2 (amyloid beta precursor like protein 2)
- GRB10 (growth factor receptor bound protein 10)
- VCL (vinculin)
- IGF1R (insulin like growth factor 1 receptor)
- MAGI2 (membrane associated guanylate kinase, WW and PDZ domain containing 2)
- MAN1A1 (mannosidase alpha class 1A member 1)
- PPARD (peroxisome proliferator activated receptor delta)
- ITGB5 (integrin subunit beta 5)
- ZFAND3 (zinc finger AN1-type containing 3)
- EGR1 (early growth response 1)
- ASAP2 (ArfGAP with SH3 domain, ankyrin repeat and PH domain 2)
- RALY (RALY heterogeneous nuclear ribonucleoprotein)
- CANX (calnexin)
- AFF1 (ALF transcription elongation factor 1)
- NRIP1 (nuclear receptor interacting protein 1)
- ZBTB38 (zinc finger and BTB domain containing 38)
- CPE (carboxypeptidase E)
- SMURF2 (SMAD specific E3 ubiquitin protein ligase 2)
- NFAT5 (nuclear factor of activated T cells 5)
- FNDC3B (fibronectin type III domain containing 3B)
- TNFRSF21 (TNF receptor superfamily member 21)
- PITPNC1 (phosphatidylinositol transfer protein cytoplasmic 1)
- ARHGEF18 (Rho/Rac guanine nucleotide exchange factor 18)
- RAB3B (RAB3B, member RAS oncogene family)
- HSP90B1 (heat shock protein 90 beta family member 1)
- NPAS2 (neuronal PAS domain protein 2)
- PLEC (plectin)
- MYO1E (myosin IE)
- RPL3 (ribosomal protein L3)
- LCOR (ligand dependent nuclear receptor corepressor)
- STAT1 (signal transducer and activator of transcription 1)
- SFTPA2 (surfactant protein A2)
- KYNU (kynureninase)
- GMDS (GDP-mannose 4,6-dehydratase)
- BCAR3 (BCAR3 adaptor protein, NSP family member)
- CFB (complement factor B)

Decreased expression (100):
RBM39, MT2A, HSP90AA1, DTNA, FTL, MLLT10, CCNL1, LUC7L3, HNRNPH1, RBM25, FBXO11, TIMP1, PTK2, FAM13A, BTAF1, NEDD9, RPL37A, PUM2, VEGFA, PNISR, UACA, RBPJ, KDM3A, COLEC11, CDC7,
DHFR, FHIP1A, ARHGAP26, RNF145, RRBP1, PPIG, ESYT2, WSB1, TNRC6A, MED13L, ANKHD1, PDS5B, UBR5, SHOC2, CCAR1, CSNK1A1, HELZ, UBE3A, COPA, ZNF292, PDE8A, TRPM7, NF1, BRWD1, NIPBL,
SOS1, BRD4, EP400, NDRG1, PRRC2C, TBCK, TIAL1, PPHLN1, ITPR2, PPME1, MT1X, MBD5, KDM6A, DUSP6, NPEPPS, ABL2, PRP4K, KMT2E, TUT4, HSPH1, EZR, RICTOR, ID1, RPS3, PDPK1,
BDP1, TTC21B, GOLGA4, IARS1, UTRN, ARID4B, AP3B1, HSPG2, OGA, BIRC6, ARID2, PCF11, CAMKMT, SRRM2, HMBOX1, PTPRG, DYM, ARHGAP12, SMC6, FCHSD2, PSPC1, CNOT8, RSRC2, SRRM1, RAPGEF2
